Set: CPC009 A549 6H-BRD-K38634661-10.0
Species: Homo sapiens
Database: Enrichr library LINCS L1000 Chem Pert
Set type: genes differentially expressed after treatment with a drug or compound
Resource: https://clue.io/

Up-regulated or higher (80):
ABI2, ACAA2, ACVR1, ADCY2, ADD3, ADH5, AKAP13, ANK2, ARHGAP19, ARHGAP22, ARHGAP35, ARHGEF3, ASRGL1, BIRC2, BLOC1S1, BTBD3, C2CD5, C5, CBLB, CBLL1, CCDC25, CCDC81, CD8B, CDC42EP1, CDH3,
CEP76, CETN1, CHTOP, COL4A3, CREB1, CREBBP, CTNND1, CTRB2, DICER1, DPT, EHD1, ETAA1, FMO2, GABBR2, GAPDH, GHITM, GRID2, GRN, GTF2H3, HESX1, HLF, IFNA2, KRIT1, MAIP1, MNAT1,
NPEPL1, NTRK2, PHKB, PLP1, PLS3, PLSCR4, PLXDC1, PLXNA1, PPFIBP2, PPP1R14B, PPP2R5D, RFPL2, RPA1, RREB1, SLC22A1, SLC27A3, SLC29A1, SLC30A10, SLC38A6, SLC3A2, SNCA, SPPL2B, SSTR3, STX1A, TRIM13,
ZNF821, ZNF83, ZSCAN18, ZSCAN2, ZSCAN5A

Down-regulated or lower (20):
B4GALT7 BMP15 BSPRY CALU CAPN1 CDC14B CLPTM1 DNASE1L1 DR1 DTNB DVL1 ENPP1 FAM120A GFPT1 HSPH1 IGHM MELK NREP PLEKHH3 VPS26C
